# CRCGN008_HEPG2_24H:A18

Organism: Homo sapiens
Source: Harmonizome dataset Carcinogenome Chemical Perturbation Carcinogenicity Signatures
Set type: small molecule perturbation
Association: gene-small molecule perturbation associations by differential expression of gene following small molecule perturbation
Measurement: gene expression by L1000 assay

cimetidine 1.24 um perturbation at 24 h in HEPG2 (Carcinogenome)

Increased expression (26):
ABCC5 PPARG P4HTM RPL39L DYNLT3 NMU MAP3K4 EGF PRR15L GPER1 TRIM13 BAX KLHL9 CYB561 VGLL4 KAT6A BTK SLC25A14 PLSCR1 HLA-DRA EZH2 POLG2 SMC3 VDAC3 TSPYL5
ANO1

Decreased expression (30):
- DHRS7 (dehydrogenase/reductase 7)
- FASTKD5 (FASTK mitochondrial RNA regulator 5)
- PECR (peroxisomal trans-2-enoyl-CoA reductase)
- IARS2 (isoleucyl-tRNA synthetase 2, mitochondrial)
- ZNF586 (zinc finger protein 586)
- TRIB3 (tribbles pseudokinase 3)
- CNDP2 (carnosine dipeptidase 2)
- CD320 (CD320 molecule)
- ACAA1 (acetyl-CoA acyltransferase 1)
- HLA-DMA (major histocompatibility complex, class II, DM alpha)
- FGFR4 (fibroblast growth factor receptor 4)
- OXA1L (OXA1L mitochondrial inner membrane insertase)
- SESN1 (sestrin 1)
- SNX11 (sorting nexin 11)
- TXNDC9 (thioredoxin domain containing 9)
- SLC35F2 (solute carrier family 35 member F2)
- ST6GALNAC2 (ST6 N-acetylgalactosaminide alpha-2,6-sialyltransferase 2)
- ZNHIT3 (zinc finger HIT-type containing 3)
- PUS3 (pseudouridine synthase 3)
- HMG20B (high mobility group 20B)
- ZNF671 (zinc finger protein 671)
- MPHOSPH10 (M-phase phosphoprotein 10)
- ACY1 (aminoacylase 1)
- NSF (N-ethylmaleimide sensitive factor, vesicle fusing ATPase)
- NFIL3 (nuclear factor, interleukin 3 regulated)
- MED17 (mediator complex subunit 17)
- MAP3K14 (mitogen-activated protein kinase kinase kinase 14)
- NLRP1 (NLR family pyrin domain containing 1)
- SUPV3L1 (Suv3 like RNA helicase)
- S100A4 (S100 calcium binding protein A4)
